Gene list: CDK8
Species: Homo sapiens
Database: Harmonizome dataset CM4AI KOLF21J CRISPRi Gene Perturbation Atlas
Description: cyclin-dependent kinase 8. The protein encoded by this gene is a member of the cyclin-dependent protein kinase (CDK) family. CDK family members are highly similar to the gene products of Saccharomyces cerevisiae cdc28, and Schizosaccharomyces pombe cdc2, and are known to be important regulators of cell cycle progression. This kinase and its regulatory subunit cyclin C are components of the RNA polymerase II holoenzyme complex, which phosphorylates the carboxy-terminal domain (CTD) of the largest subunit of RNA polymerase II. This kinase has also been shown to regulate transcription by targeting the CDK7/cyclin H subunits of the general transcription initiation factor IIH (TFIIH), thus providing a link between the 'Mediator-like' protein complexes and the basal transcription machinery. [provided by RefSeq, Jul 2008] (NCBI Entrez Gene Database, 1024)
Set type: gene perturbation
Association: gene-gene perturbation associations by differential expression of gene A following perturbation of gene B
Measurement: gene expression by RNA-seq

Increased expression (322):
PDCL2, APBB1IP, GPR85, HRH1, TSPAN8, MOV10L1, PRUNE2, CAPN9, ZNF827, CA7, TBC1D10C, C6orf58, SERPINE1, THTPA, GAPDHS, LIX1, TMEM236, GNG8, PAX6, IL5, OTOF, SGK2, GPR179, CRACDL, GJB6,
EBF2, RNASE9, EMCN, CCNA1, PNLDC1, ADM5, NELL2, THSD7B, RASGRF2, CDK12, SLC22A13, TAL2, CYP4A22, CELF6, CD96, DDX53, PLIN1, PRELP, PGAM4, PI16, PCDHB7, SMCO3, CX3CL1, UNC13C, LRRC56,
PAX3, PCDHB4, TUBB3, GABRA4, ETNK2, RGPD3, TMC7, OCM2, CRH, ANKK1, TRPC5OS, SYCE3, HEPHL1, TREML2, TDRD6, CACNG1, VCX, GIMAP4, NRROS, TRPV6, ETV7, CA9, ADAMTSL5, RPEL1, ZNF664-RFLNA,
GADL1, CRYGN, SPMIP10, CCDC9B, GBP3, ZNF726, UNC93A, GRAMD1A, TRPC7, HTRA4, SPRR2B, SLC1A7, GATA3, CCDC42, UGT2A1, ODAD1, RAB6D, SMIM40, LITAFD, AGA-DT, CFAP97D2, SPAAR, C20orf204, H3C3, CFAP107,
TERB2, CFAP206, RTL5, TMEM271, CPHXL2, LTF, PRG3, LGSN, TEX101, GGT6, NKX2-6, SLC35D3, CAPN14, SCRG1, GABRB2, LIPJ, E2F3, ZDHHC12, TBX20, GPR4, TRIM60, NXPE1, OR2AT4, SETX, IL1R1,
RGS21, TACR2, S100G, MYOT, PRR18, DUS2, ARHGEF38, TLR4, SUPT3H, LRIT3, GJA9, FEZF2, PLA2R1, RAD51AP2, HSD17B13, HCRT, FATE1, GOLGA6B, C11orf91, ANKRD63, DDHD1, KLF1, GOLGA6A, CLDN34, OR56A3,
RGS11, ZP2, PHOSPHO1, ALAS2, CABP7, RUNX1T1, LRRC43, GLYATL3, CCL27, KCNK7, CLC, CLIC5, SLC52A1, PLET1, ALDH3A1, OR13G1, SLC25A31, RASA4, C11orf42, SERPINB7, PLA2G2C, OTP, CLEC18B, FKBP1C, TTC22,
LRRC25, TRIM7, PDPR, HKDC1, CGB7, MUCL1, MUC15, PRR23A, DHH, ZCCHC12, LRRK2, ARL13A, PRSS33, PRH2, GOLGA8N, NUTM2B, ABCD2, ATP6V0D2, IFNE, MSANTD1, SP100, KCNH3, MMP10, LAMP5, AQP1,
PATE2, WFDC10A, DNAJB5, RERGL, OR14A2, KIF4B, ADAMTS18, CD3E, KCNC2, ISLR2, TSPAN32, HIGD1C, IRX4, LPA, SNTN, CHRFAM7A, KATNAL1, ZNF215, SHLD2, FCGR2A, GJD2, EFCC1, FAM234B, KCTD4, BBS9,
NUDT22, LATS2, ATP1B1, SYT11, PNMA3, CERS4, C1orf21, B3GALT2, UNC5CL, FAM178B, SLC7A14, THPO, CALD1, EIF2AK4, LAMA4, TGM3, EDIL3, MIGA2, FGF12, DIS3L, IL6R, ATG16L1, SLC24A2, ZNF682, HNRNPA2B1,
MINAR2, ABO, SORCS3, NYX, RIPOR1, BEND3, MAGI3, JARID2, TCF12, NPTXR, TBC1D12, GALNT12, MYL9, RFX4, SERPINB6, ACTC1, CORO2B, SLC36A4, SWAP70, PLSCR3, QSOX2, TMEM91, FHIT, HACD1, OPCML,
MED13L, ZNF850, ZMYM4, MAGED1, DCLK1, SUSD6, SEMA3A, LRRC57, RFLNB, BEND6, XKR4, HFE, WDR37, CAPN1, PRR11, PI4KB, NEBL, MKI67, ALG1L2, DLL3, XRRA1, UBAP2, CATSPERG, SCAND3, CECR2,
SOCS6, CDH13, ITGA2B, ZNF354B, MAPK3, CACNG6, PLEKHA5, CCDC171, ACAD11, ZBTB8B, AEN, TOX2, IMMP2L, OR2A12, DHX29, RESF1, GPR37, TMEM181, SBF1, CDK3, ABCC2, KRT7

Decreased expression (178):
RAN, IFI6, CYB561D1, C2CD4C, GPR87, FOXP2, MYL7, USP10, NADK2, NOS3, RPL18, ZNF517, TMEM196, KCNAB3, HSP90AA1, BTNL9, OXGR1, RB1, NONO, PPP1R7, LCT, ZNF703, MYL3, PDE6A, ANPEP,
BTN3A3, DIABLO, THAP11, PBOV1, RP1, KCTD8, MS4A13, NPIPA7, PTGES3, DUSP10, SRPRA, CAPN2, RAPSN, COLGALT2, PHB2, C16orf89, SMIM38, CHCT1, FAM240C, SLC17A6, NAXE, PEF1, CHCHD1, RHCE, RPL9,
SLC6A17, DRICH1, HSD17B8, GMFG, ATP5PO, C2orf80, TTC16, MDGA1, MARCKSL1, SERPINH1, SCD5, GAS1, SH3GL1, MAK16, NUDCD1, SLC13A5, SACK1A, ABI3BP, C7orf78, RAB3A, ECSIT, SF1, RDH14, SETD5, SAAL1,
SEPHS1, TECPR1, RABL6, CNBP, OAZ1, MAP4K2, SLC39A1, SMARCB1, SLF1, NCLN, CCT6A, PIP4P1, ZNF830, EVI2B, H2AZ1, OMD, STK25, NOP56, STAR, LARGE2, TCL1A, PRKG2, C1QBP, BLZF1, TAF9,
CAB39L, PLK3, METTL17, SDHA, CNTD1, MRPS28, MAGEF1, SLC25A6, NUDT15, PRXL2A, RPS19BP1, KMT2B, GLRX5, MOV10, SNRPD3, LEPROTL1, TBL2, ILF2, GALT, TXNDC17, PPARGC1B, RPL6, KCTD9, PKHD1, CCDC74A,
BANF1, RPP30, AP2S1, MKNK2, MCCC1, DPF2, ID3, POU5F1, MLLT1, NHLRC2, SVIP, SPTBN2, ARHGAP44, HNRNPDL, ST3GAL1, OGDH, RAD23B, CSNK1E, PRDX3, PPP1R14B, NUDT21, LSM7, SEC11A, SLC35H1, SLC16A5,
ACP1, MTA2, EZR, COX5A, FAM81A, HSP90AB1, ZNF432, DMAC2L, BAK1, MACROH2A1, PMF1, ZNF787, HNRNPD, TMEM184C, CASP6, C2CD4D, PMP22, APOBEC2, RPL35A, KLRG1, GINS3, LYSET, ARV1, HAUS3, ZC3H18,
CXCL6, EIF3I, PSMD8
